# CPC014 VCAP 24H-BRD-K79404599-10.0

Organism: Homo sapiens
Source: Enrichr library LINCS L1000 Chem Pert
Set type: genes differentially expressed after treatment with a drug or compound
Resource: https://clue.io/

Up-regulated or higher (30):
EIF4ENIF1, NRP2, POP4, OGFRL1, NCK2, HOXA10, DCAF8, ZSCAN12, ASAH1, CLTA, CYSLTR2, INHBE, CPOX, DIPK2B, TOX4, PIGV, ISL1, ZYX, ZNF783, ZNHIT6, CLCNKB, CAT, GAPDH, KCNJ12, IPO9,
CIZ1, HTR3A, PIGH, TANC2, ZNHIT2

Down-regulated or lower (52):
ABCB1, ACTB, AFF1, AGK, AKAP10, ARHGEF12, ATP2C1, AZU1, BAZ2A, BCAT1, BEGAIN, BLCAP, BMAL1, CCDC85B, CCNA2, CD84, CDC42, CST8, DACT1, DMWD, EIF3G, ELP4, EPOR, FADS2, FADS3,
FN1, FRS2, GPER1, GPR161, KCNJ13, KCNJ14, KIT, LLPH, LRBA, MAPK9, MOG, MTERF3, NUP205, NUP210, P2RY13, PAFAH1B1, PGRMC1, PIGK, PLCB3, PROS1, SEC61A2, SMC1A, SMNDC1, SNTB2, STC1,
STX16, TRAPPC6A
